CPC009 HCC515 6H-BRD-K14788918-10.0
Homo sapiens, Enrichr library LINCS L1000 Chem Pert

Set type: genes differentially expressed after treatment with a drug or compound
Resource: https://clue.io/

Up-regulated or higher (49):
KLHL21 CEP57 APOC1 GHR CEP170 FLJ42627 DHTKD1 GRN ADH1B GYPA ADAM23 GUCY1B2 ARHGAP19 APC2 CYLD GTF2H3 FOXG1 ATXN7L1 FGA BIRC2 ACVR1 PPP1R17 CLDN7 ATN1 ADH5
BGN DDX19A CALY GUCY1B1 ATP6V1E1 EXOSC9 NKAPD1 BAIAP2 HLA-DRA C19orf53 CD7 ARHGAP22 CD55 KCNJ12 APC GADD45B RFX5 ABCA12 BRAP FBXL12 COCH APEH TLCD3A CASP10

Down-regulated or lower (44):
AAK1, ACO2, ACOX1, APMAP, ASAP2, ATP6V0A1, BCL10, BNIP3, CACNA1I, DOCK9, DTNA, HAVCR1, HLA-DRA, HSPA13, HYOU1, IFNAR1, IFT81, IL12A, INPP5B, IPO9, IRF5, KCNA2, KDM3A, KRT5, LINC01565,
LSM14A, MARS1, NEU2, NPAS2, NPR2, OR10J1, PIGH, PRNP, RBKS, TBC1D1, TM4SF1, TP53BP1, WASHC4, YRDC, ZNF821, ZNF83, ZSCAN18, ZSCAN2, ZWILCH
